Organism: Homo sapiens
Source: Enrichr library LINCS L1000 Chem Pert
Set type: genes differentially expressed after treatment with a drug or compound
Resource: https://clue.io/

Up-regulated or higher (34):
- ANKRD12 (ankyrin repeat domain 12)
- DRD1 (dopamine receptor D1)
- C11orf71 (chromosome 11 open reading frame 71)
- CCL5 (C-C motif chemokine ligand 5)
- DENR (density regulated re-initiation and release factor)
- AURKA (aurora kinase A)
- ARHGEF18 (Rho/Rac guanine nucleotide exchange factor 18)
- RADX (RPA1 related single stranded DNA binding protein, X-linked)
- ANK2 (ankyrin 2)
- APOOL (apolipoprotein O like)
- CCP110 (centriolar coiled-coil protein 110)
- DPT (dermatopontin)
- COL4A3 (collagen type IV alpha 3 chain)
- AREG (amphiregulin)
- NR2E3 (nuclear receptor subfamily 2 group E member 3)
- HACL2 (2-hydroxyacyl-CoA lyase 2)
- CHRNG (cholinergic receptor nicotinic gamma subunit)
- RGS9 (regulator of G protein signaling 9)
- PVR (PVR cell adhesion molecule)
- ADRA2B (adrenoceptor alpha 2B)
- BAHCC1 (BAH domain and coiled-coil containing 1)
- CRTAP (cartilage associated protein)
- KLK13 (kallikrein related peptidase 13)
- CEP72 (centrosomal protein 72)
- ARL4C (ARF like GTPase 4C)
- CGREF1 (cell growth regulator with EF-hand domain 1)
- EIF3M (eukaryotic translation initiation factor 3 subunit M)
- HMGA2 (high mobility group AT-hook 2)
- AKAP9 (A-kinase anchoring protein 9)
- OLFML2B (olfactomedin like 2B)
- ATG12 (autophagy related 12)
- ASAP2 (ArfGAP with SH3 domain, ankyrin repeat and PH domain 2)
- EPHA2 (EPH receptor A2)
- ASRGL1 (asparaginase and isoaspartyl peptidase 1)

Down-regulated or lower (25):
- ABCC8 (ATP binding cassette subfamily C member 8)
- AIMP2 (aminoacyl tRNA synthetase complex interacting multifunctional protein 2)
- AOX1 (aldehyde oxidase 1)
- ATF4 (activating transcription factor 4)
- BET1 (Bet1 golgi vesicular membrane trafficking protein)
- CCND3 (cyclin D3)
- CDC16 (cell division cycle 16)
- CYFIP2 (cytoplasmic FMR1 interacting protein 2)
- DHRS2 (dehydrogenase/reductase 2)
- DLG1 (discs large MAGUK scaffold protein 1)
- DNAJC22 (DnaJ heat shock protein family (Hsp40) member C22)
- DOCK9 (dedicator of cytokinesis 9)
- FMO2 (flavin containing dimethylaniline monoxygenase 2)
- FUT9 (fucosyltransferase 9)
- GNRHR (gonadotropin releasing hormone receptor)
- GYG2 (glycogenin 2)
- KCNJ12 (potassium inwardly rectifying channel subfamily J member 12)
- LRP10 (LDL receptor related protein 10)
- MELK (maternal embryonic leucine zipper kinase)
- OXA1L (OXA1L mitochondrial inner membrane insertase)
- PSMB10 (proteasome 20S subunit beta 10)
- SOX11 (SRY-box transcription factor 11)
- TLE1 (TLE family member 1, transcriptional corepressor)
- TMCO1 (transmembrane and coiled-coil domains 1)
- XPNPEP2 (X-prolyl aminopeptidase 2)

Gene list: CPC007 A549 6H-ncgc00181736-02-10.0
